Demeclocycline_Hs 766T
Homo sapiens, Harmonizome dataset Tahoe Therapeutics Tahoe 100M Perturbation Atlas

Demeclocycline perturbation in Hs 766T cell line (Tahoe Therapeutics)

Set type: drug perturbation
Association: gene-drug perturbation associations by differential expression of gene following drug perturbation
Measurement: gene expression by RNA-seq

Increased expression (100):
TPT1 PALM2AKAP2 MEF2A LMO7 RAI14 KCNK1 JMJD1C MTSS1 IFIT2 CLU BCAR3 VCL EXT1 SLK NAB1 RNF217 LAMC1 HSP90AB1 HIVEP2 SQSTM1 RICTOR DSPP PPP1R15A HNRNPU PDE4D
CD44 RAB10 HSP90AA1 CSNK1A1 KMT2C TXNIP DYRK1A MT1E SEPTIN9 APLP2 APP ESYT2 IFI44L FOXO1 SAMD9 ANKRD12 DIAPH1 PDIA3 NFATC2 DDX5 AKAP13 FRMD6 EPS8 MACF1 B4GALT5
EFNA5 CALB1 MYOF TBC1D8 PDLIM5 GRB10 ZSWIM6 PARP14 TPM3 ABCA1 ZC3HAV1 NAP1L1 IFI44 PSD3 HNRNPA2B1 RIGI GOLGB1 SFPQ MSN MATR3 CPEB2 ELF2 ABTB2 CAMK1D HLA-E
DSCAM FHIP1A ITPRIPL2 LGR4 PRRC2C UBE2H DDX3X KLF10 INPP5F PMAIP1 GBP2 LPGAT1 DHX34 LUZP1 SET YTHDC1 ELL2 KMT2E SLC12A2 MED13L MT1G ATP2B1 ADM EHBP1L1 TBL1XR1

Decreased expression (100):
GAPDH, NDRG1, TMSB10, FLNB, CD55, IGF2, POTEF, SULF1, TIMP3, LOC112694756, S100A10, TMSB4X, GNAS, RPLP1, PKM, RPS6, ENO1, HLA-B, TRIO, PTMA, RPS19, IFITM3, HSPA5, S100A2, RPLP2,
GPRC5A, PPDPF, LMNA, SH3BGRL3, RPL8, RPL35A, CNRIP1, ANXA2, HSPG2, LDHA, RPL7A, RPL5, IL1RAPL1, MAML2, HIVEP3, CYB5R3, HM13, ZMYND8, RPS29, RPL32, SLC25A37, MKI67, ANLN, RPL11, VDAC1,
RPS21, YWHAB, MORF4L2, FSCN1, ALDH3A1, YBX1, S100A11, CDK6, WASF2, EEF1D, ID1, EIF2S2, HSP90B1, CAVIN1, RPL27A, S100A4, ACTG1, SLCO4A1, KCNMA1, RPS16, PGK1, RPS23, COX4I1, IGFBP4, RPL34,
PFN1, MT2A, ATP5F1B, RPL13A, S100A6, RPL30, EFHD2, DPYD, COPB1, RPL19, MT1X, FLNA, RPS13, RPL37A, IRF2BP2, SLC25A5, CST3, BSG, KDM3A, IFI6, EPHA2, LUC7L3, RPS27, B2M, IER3
